Organism: Homo sapiens
Source: Harmonizome dataset LINCS L1000 CMAP CRISPR Knockout Consensus Signatures
Set type: gene perturbation
Association: gene-gene associations by differential expression of gene A following perturbation of gene B
Measurement: gene expression by L1000 assay

Increased expression (250):
MX1 HSPA1A DNAJA3 IFI27 ISG15 XIC BST2 CA2 IFIT1 IFI44L CD40 GOLGA8A FABP4 EEF1A2 CDKN1A CYP4B1 IFI44 BRD4 ARNT2 ADO TIMP1 NCOA3 CXCR4 PKD1P1 LAMP3
MGLL MKNK2 L1CAM TFAP2C HOXC6 HECA LY6E IFIT3 AKAP8 PSAP TRIM22 TAP1 CD55 IFIH1 SAMD9 LRRFIP1 SLC38A1 ADGRG2 HERC6 SHC1 LGALS3BP IRF9 G0S2 RUNX3 MARF1
MT1X ZNF281 INSR PSCA IFI16 HMOX1 GAREM1 MX2 ORC1 EIF4G1 RASA4 SP110 UCP2 HSPB8 TFPI2 OAS3 SDC4 TMBIM6 CTSA STAT1 DEFB1 NBPF10 MT1H EIF5B HSPA4
CHN1 TRIM14 CDIPT WARS1 NPIPA1 MVP SLC6A14 TNFRSF10B PDZK1IP1 BAG3 KRT7 CPS1 SLC43A3 TNIP1 NIT1 RBMS1 OAS2 CFD MT1G HLA-C CTTN IFI6 SOX4 IRF7 ACKR1
NFATC3 SLCO3A1 APOL1 MAP3K7CL COL15A1 GABARAPL1 TRIB3 MT1HL1 CXCL5 CUX1 MT1F RABEP2 NCK2 HERC5 FKBP4 STXBP2 HLA-F MGRN1 PAX5 LY6D POLDIP2 TUBA4A EGR2 FOXO1 NFKBIA
KLF7 ANKLE2 ADGRE5 DDX21 AKAP12 SLC31A2 GOLGB1 AQP1 IGF1R PAN2 MT2A CEBPB EFNA1 LAMB3 TENT5A MMP2 PDE10A ZCCHC2 RHCG HTATIP2 LUM CRK KYNU FGFR2 BIRC3
PLXNB2 IRS2 SEC62 IGF2BP3 LY75 ERBB3 RET PCSK5 FBXW7 MBOAT7 PIK3CD HNRNPA1 IL32 RBM47 ASS1 DDX3X KRT14 STIP1 KIF2C TP63 JAK1 PSMB8 FOXO3 BCL6 PLIN2
ZHX2 HLA-B SULT1C2 FBP1 RIGI MID1IP1 SERPINB4 MAPKAPK2 LTB GPR87 FADS3 MXI1 UBE2I ANO1 EHD3 INHBE ADAR FGFR1 NDE1 RNF44 NIBAN1 RGS13 NEAT1 RAD23B STX16
ISG20 TFF1 ELF1 MARCHF8 FBXO11 STAT6 LMO2 FNBP4 MAN2A1 IGSF3 YBX3 MET MMP7 SPRR3 TAX1BP1 AOPEP SYCP2 LAMP1 CELF1 HK2 OAS1 TNFRSF21 NAV2 HLA-G TM9SF3
STC1 SPINK1 STX4 ITIH5 FGD6 SQSTM1 LRRC41 ASAP1 WDR45 PMEPA1 DMTF1 BCAR3 MGAT4B DNAJB2 FGA MICB HBP1 ZC3H11A VAMP1 MOAP1 RRAD LINC00623 STC2 SETD5 TYMP

Decreased expression (249):
RPS4Y1, GJA1, EFNB2, PSMD10, RNASE1, TMEM14A, ECI2, THBS1, PRDX4, CD320, PTPRD, LGR5, TMEM158, HPGDS, LTF, TIMM22, PLAT, EIF1AY, HTRA1, POLE2, KDM5D, RGS1, TRIB2, LRRC17, DOK5,
TIMM8B, PCK1, CETN2, GSTA4, TPSAB1, ID4, RPA3, SATB2, AOC1, CNN3, HMGB3, SPON1, CRYL1, LSM2, COA3, EMX2, ALDH3A2, SUCLA2, PITX3, COPS4, DLK1, AKR7A2, ADH5, DIPK1A, GALNT1,
ENC1, FST, TCEAL1, MS4A4A, MAMLD1, SERPINF1, ICAM2, COMMD3, MAP7, GUCY1B1, BBOX1, IPO5, HPGD, GSTO1, SMYD3, RPS5, NAV3, DCXR, SKP1, MS4A6A, LYRM4, GGH, SDHAF3, CCNA2, CHI3L1,
SCRG1, MPC2, TSPAN6, H1-2, RGS4, TEX30, MYB, TMEM14B, NDUFB6, RCAN1, DPM3, CLCA1, ACAA2, PNMA2, FOXA2, MLF1, RRAGA, CD48, S100A9, BIRC5, MANSC1, NXT1, HMGB2, CD177, COG7,
VSIG4, GRIA2, TMEM126B, TUBB2A, PDGFRA, NPY, TYMS, HMGCR, NREP, SELENOF, RNASE6, FAR2, TMEM106C, GFAP, STEAP1, DCUN1D4, AP1S2, NOX1, COMMD8, MAD2L1, FAM171A1, NME1, FAM107A, TIPRL, PTPRN2,
SLC1A3, CD69, SLC5A6, PPP3CB, TSPAN7, GNG10, TMEM168, CHN2, DPYSL2, RGS2, FAM30A, CD9, LY86, C1QBP, CRIPT, GPM6A, BMI1, ZNF124, SAMSN1, SCD, AMD1, LPAR1, PAK1IP1, SAR1B, KCNE4,
ZIC1, SEC23A, HERPUD1, ABCD3, COMMD10, VBP1, KIFAP3, AGAP1, DLEU1, COX7A2, MRPL48, DCTN3, GINS2, SLC27A2, PCLAF, RALB, COX7B, UCHL1, PSRC1, EVI2A, ADORA2B, VIL1, NID2, ACTR3, MAP2K6,
PTTG1, PRUNE2, VDAC3, CYTL1, TMEM176A, FXYD6, LYN, ACP6, REG3A, FABP1, AMACR, CRY1, CDKN3, PLOD2, CHODL, TMEM47, PRKAR2B, PIN1, ZSCAN18, C1QTNF3, NSL1, PLS3, HPF1, MUC16, C11orf71,
SLC26A2, EXTL2, AKR1C3, AK1, CHKB, LTBP1, HIGD1A, ITM2A, ATP5MC1, LXN, H2AX, GLO1, CLDN3, FCGBP, COPS7A, FBXO3, HBS1L, BAMBI, SUCLG1, HSD17B8, ITGB3BP, PKIG, CORO2B, DNASE1L3, ANP32E,
SLC47A1, SSR1, AGTR1, GPER1, LCP2, NR2F1, HDAC2, KDELR2, CAPZA2, ARL3, AGT, SNRPG, VCAM1, NPR3, CKS2, PDLIM3, MRPL12, CDC42EP3, C1QA, LCN2, TSPAN12, EMP3, ATP5MJ, VAV3

Set: CHI3L2
chitinase 3-like 2. The protein encoded by this gene is similar to bacterial chitinases but lacks chitinase activity. The encoded protein is secreted and is involved in cartilage biogenesis. Several transcript variants encoding different isoforms have been found for this gene. [provided by RefSeq, Apr 2012] (NCBI Entrez Gene Database, 1117)
Link: https://ncbi.nlm.nih.gov/gene/1117
